Organism: Homo sapiens
Source: Harmonizome dataset CMAP Signatures of Differentially Expressed Genes for Small Molecules
Set type: small molecule perturbation
Association: gene-small molecule associations by differential expression of gene following small molecule perturbation
Measurement: gene expression by microarray

Increased expression (100):
ING1, CSNK1E, ANTXR1, IGL, TXNIP, PCDHB13, PTPRE, RPS6KA5, IRS2, SRSF8, LRRC23, HBP1, ADPRM, SIK1, TMPRSS2, BTF3P11, TDRKH, PIP5K1A, COQ8A, LPXN, KLHL24, PPP2R3A, CIRBP, VAC14, NEK9,
ZNF580, CD44, CCDC28A, TAOK1, OCEL1, MIA3, CIRSR, FBXO31, HPX, MXD4, ANKRD26, APOM, NBR1, LMO2, MR1, SLC35A2, ZNF862, TLR5, DEPTOR, ZER1, PBXIP1, IQCK, BEX4, KCTD13, H3C10,
KAZALD1, EMID1, NAB2, ANKRA2, TRA2A, PDK2, BCL6, H2AC13, RTN2, HPS1, PTPN21, BNIP3L, PLEKHB1, VGF, ZNF419, SLC25A40, POLR1HASP, ZFP36L2, YPEL5, KLF6, NMT2, ABHD2, NKTR, PEX1, ALKBH1,
CCDC25, MYOF, C14orf93, NEDD9, RAD51B, ARNT, TFDP2, PTCH1, KDM7A, SPHK2, IGFLR1, GIT2, ATXN3, KLF9, KATNB1, NAA80, SMIM14, INPP5K, KIFAP3, B3GALT4, ANK3, FCF1, MAPK8, GK, CCNG2

Decreased expression (98):
- MBOAT2 (membrane bound glycerophospholipid O-acyltransferase 2)
- RNASEL (ribonuclease L)
- MED9 (mediator complex subunit 9)
- TSPYL2 (TSPY like 2)
- MIIP (migration and invasion inhibitory protein)
- TBX19 (T-box transcription factor 19)
- SULT2B1 (sulfotransferase family 2B member 1)
- CRY2 (cryptochrome circadian regulator 2)
- CLDN9 (claudin 9)
- ZNF747 (zinc finger protein 747)
- MAST3 (microtubule associated serine/threonine kinase 3)
- SPHK1 (sphingosine kinase 1)
- FAM50B (family with sequence similarity 50 member B)
- SMARCD3 (SWI/SNF related BAF chromatin remodeling complex subunit D3)
- CHAC1 (ChaC glutathione specific gamma-glutamylcyclotransferase 1)
- RNF25 (ring finger protein 25)
- RPP25 (ribonuclease P/MRP subunit p25)
- CTNNBL1 (catenin beta like 1)
- TOR3A (torsin family 3 member A)
- PLEKHM2 (pleckstrin homology and RUN domain containing M2)
- CASP3 (caspase 3)
- AKIRIN1 (akirin 1)
- LRP3 (LDL receptor related protein 3)
- CDC42EP1 (CDC42 effector protein 1)
- LOC390998
- ADAP1 (ArfGAP with dual PH domains 1)
- IGFBP6 (insulin like growth factor binding protein 6)
- FHOD1 (formin homology 2 domain containing 1)
- SLC26A6 (solute carrier family 26 member 6)
- CBX4 (chromobox 4)
- MAP3K14 (mitogen-activated protein kinase kinase kinase 14)
- KMT5A (lysine methyltransferase 5A)
- RGS19 (regulator of G protein signaling 19)
- SLC9A1 (solute carrier family 9 member A1)
- RNPEPL1 (arginyl aminopeptidase like 1)
- MMP15 (matrix metallopeptidase 15)
- IFRD1 (interferon related developmental regulator 1)
- ADRA2C (adrenoceptor alpha 2C)
- SLC38A12 (solute carrier family 38 member 12)
- RPS6KA4 (ribosomal protein S6 kinase A4)
- ABCA11P (ATP binding cassette subfamily A member 11, pseudogene)
- SCUBE2 (signal peptide, CUB domain and EGF like domain containing 2)
- EFNA3 (ephrin A3)
- PRICKLE3 (prickle planar cell polarity protein 3)
- POLH (DNA polymerase eta)
- TUBA3D (tubulin alpha 3d)
- INPP5J (inositol polyphosphate-5-phosphatase J)
- DGAT1 (diacylglycerol O-acyltransferase 1)
- MYO1E (myosin IE)
- NES (nestin)
- DNAJA1 (DnaJ heat shock protein family (Hsp40) member A1)
- PAQR4 (progestin and adipoQ receptor family member 4)
- PODXL2 (podocalyxin like 2)
- XRCC3 (X-ray repair cross complementing 3)
- USB1 (U6 snRNA biogenesis phosphodiesterase 1)
- MIR22HG (MIR22 host gene)
- GJA1 (gap junction protein alpha 1)
- BMP4 (bone morphogenetic protein 4)
- CHST10 (carbohydrate sulfotransferase 10)
- LRRC8E (leucine rich repeat containing 8 VRAC subunit E)
- LYPLA2P1 (LYPLA2 pseudogene 1)
- SNHG3 (small nucleolar RNA host gene 3)
- SMPDL3B (sphingomyelin phosphodiesterase acid like 3B)
- TGFBRAP1 (transforming growth factor beta receptor associated protein 1)
- FUT1 (fucosyltransferase 1 (H blood group))
- TET3 (tet methylcytosine dioxygenase 3)
- PPRC1 (PPARG related coactivator 1)
- ZNF557 (zinc finger protein 557)
- WDR76 (WD repeat domain 76)
- SIGIRR (single Ig and TIR domain containing)
- AKAP12 (A-kinase anchoring protein 12)
- ALG12 (ALG12 alpha-1,6-mannosyltransferase)
- DNAJB1 (DnaJ heat shock protein family (Hsp40) member B1)
- PACSIN3 (protein kinase C and casein kinase substrate in neurons 3)
- ARHGAP45 (Rho GTPase activating protein 45)
- DOLK (dolichol kinase)
- TMEM121 (transmembrane protein 121)
- CUTC (cutC copper transporter)
- ZNF813 (zinc finger protein 813)
- CLSPN (claspin)
- CCDC9 (coiled-coil domain containing 9)
- RIPK1 (receptor interacting serine/threonine kinase 1)
- IL15RA (interleukin 15 receptor subunit alpha)
- P2RY2 (purinergic receptor P2Y2)
- GNL1 (G protein nucleolar 1)
- ACTR8 (actin related protein 8)
- ITGA5 (integrin subunit alpha 5)
- C1orf35 (chromosome 1 open reading frame 35)
- CCND3 (cyclin D3)
- OTUB2 (OTU deubiquitinase, ubiquitin aldehyde binding 2)
- CPTP (ceramide-1-phosphate transfer protein)
- LY6D (lymphocyte antigen 6 family member D)
- TWSG1 (twisted gastrulation BMP signaling modulator 1)
- ZNF324 (zinc finger protein 324)
- ASB9 (ankyrin repeat and SOCS box containing 9)
- DLEU2 (deleted in lymphocytic leukemia 2)
- BCORL1 (BCL6 corepressor like 1)
- BRPF1 (bromodomain and PHD finger containing 1)

Gene set: LY-294002-1664
